Organism: Homo sapiens
Source: Enrichr library LINCS L1000 Chem Pert
Set type: genes differentially expressed after treatment with a drug or compound
Resource: https://clue.io/

Up-regulated or higher (42):
CENPN, ATP5MJ, NRG1, ANXA11, RFC2, HEMK1, COLGALT2, ERP44, AKAP13, DLEC1, MNAT1, BCL7A, ITGA8, ARPP19, BSPRY, EIF4E2, WASHC3, GAPDH, HES1, BZW1, ATG9A, ESR1, INPP1, CORIN, GLP2R,
ALMS1, ASMT, APOE, AK2, CYLD, IPO9, FOXJ3, NPRL3, BFSP1, CACNA1I, DUSP5, PSMG1, AASS, TOMM70, AGFG2, KXD1, ALDOB

Down-regulated or lower (36):
- CLU (clusterin)
- ADCY9 (adenylate cyclase 9)
- ZNF783 (zinc finger protein 783)
- DIMT1 (DIM1 rRNA methyltransferase and ribosome maturation factor)
- ENSA (endosulfine alpha)
- OXCT1 (3-oxoacid CoA-transferase 1)
- DENR (density regulated re-initiation and release factor)
- LMO4 (LIM domain only 4)
- HNRNPH2 (heterogeneous nuclear ribonucleoprotein H2)
- BAG3 (BAG cochaperone 3)
- BTBD7 (BTB domain containing 7)
- CEP68 (centrosomal protein 68)
- PLEKHH3 (pleckstrin homology, MyTH4 and FERM domain containing H3)
- MIA2 (MIA SH3 domain ER export factor 2)
- NOTCH1 (notch receptor 1)
- FRZB (frizzled related protein)
- CTTN (cortactin)
- CHRDL1 (chordin like 1)
- LMX1B (LIM homeobox transcription factor 1 beta)
- AMOT (angiomotin)
- ZNHIT2 (zinc finger HIT-type containing 2)
- ALDH9A1 (aldehyde dehydrogenase 9 family member A1)
- NPPB (natriuretic peptide B)
- OR10J1 (olfactory receptor family 10 subfamily J member 1)
- VCAM1 (vascular cell adhesion molecule 1)
- IDUA (alpha-L-iduronidase)
- CDO1 (cysteine dioxygenase type 1)
- ZXDC (ZXD family zinc finger C)
- DLGAP4 (DLG associated protein 4)
- ZNHIT6 (zinc finger HIT-type containing 6)
- ZNHIT3 (zinc finger HIT-type containing 3)
- HECW1 (HECT, C2 and WW domain containing E3 ubiquitin protein ligase 1)
- CBFA2T2 (CBFA2/RUNX1 partner transcriptional co-repressor 2)
- ZNF79 (zinc finger protein 79)
- RASGRP2 (RAS guanyl releasing protein 2)
- HSPA13 (heat shock protein family A (Hsp70) member 13)

Set: CPC004 VCAP 6H-colforsin-10.0
